CPC012 MCF7 6H-t7765-10.0
Homo sapiens, Enrichr library LINCS L1000 Chem Pert

Set type: genes differentially expressed after treatment with a drug or compound
Resource: https://clue.io/

Up-regulated or higher (53):
ADH5, ADRA1A, AMDHD2, AP1M2, APBA1, APOE, ARIH1, ASB4, ASRGL1, BAP1, BBS4, BID, BRD3OS, BTF3P11, C11orf71, C1orf35, C5, CARMIL1, CCDC59, CCL25, CEP83, CHMP1B, CORIN, DAP, DGCR6L,
EDEM3, FAM13B, FBXL12, FBXO24, GNL3L, HNRNPA3, IFT122, IL16, IL21R, JPT2, KAZN, KLHL26, L1CAM, MSX1, NR1H2, NUP214, PKP3, PRCP, SH3BP5, SMNDC1, SOX11, SSBP2, TBC1D1, TCERG1, TRIM13,
UBQLN2, ZNF132, ZNF821

Down-regulated or lower (37):
QTMAN, AAK1, COL4A6, HROB, ADAR, APAF1, MYL9, CIC, AKR1C1, CDKL5, BCAT1, CTSD, ATP5MJ, BTN3A3, GPATCH3, AGK, ASAH1, ELMO1, CENPC, KCNQ2, HOXD10, DNTTIP2, CNTLN, RPN1, PLK1,
TFDP1, ANKRD27, APOC1, PRUNE1, LSR, EML3, ATP2C1, GTF2A1, CNIH1, OXCT1, DAXX, COMT
